Analysis Cardiomyocytes Treated Dnmkl1 GSE136081 1
Mus musculus, Enrichr library RNAseq Automatic GEO Signatures Mouse

Study: GSE136081
Set type: genes differentially expressed between conditions of a GEO RNA-seq study

Up-regulated or higher (250):
2310061I04Rik, Abcb10, Abcc8, Abcd2, Abhd18, Acad9, Acadm, Acadvl, Acot3, Acsl1, Acss1, Actc1, Actg1, Adhfe1, Adk, Adsl, Afg1l, Afg3l2, Aifm1, Aldh5a1, Ampd3, Ankrd9, Anks1, Apoo-ps, Art1,
Asap3, Asb13, Asb14, Asb15, Asb2, Atad3a, Atp2a2, Atp5f1a, Atpaf2, Bbip1, BC003965, Blcap, C1qbp, Camk2d, Ccdc47, Ccdc69, Chchd7, Cited4, Cluh, Cog6, Coq3, Coq5, Coq8a, Coq9, Coro6,
Cox10, Cpt2, Crat, Ddah1, Dele1, Dffa, Dhx35, Dipk1b, Dlat, Dlst, Dnaja3, Dnajb5, Dnajc28, Dusp18, Dyrk2, E2f6, Echs1, Ecsit, Eef1d, Ehbp1, Ehd4, Enho, Esrra, Etfa, Etfdh,
Ethe1, Fahd1, Farsb, Fastkd2, Fbxl22, Fbxo40, Fdft1, Fh1, Fkbp10, Flvcr2, Foxred1, Frmd5, Fsaf1, Fsd2, Fv1, Gfm1, Gnb3, Gnpat, Got1, Got2, Gpr157, Gpt2, Gys1, Hadha, Hadhb,
Hccs, Hibadh, Hibch, Higd2a, Hmgb3, Hsd17b4, Hspa9, Hspb6, Hspd1, Iba57, Idh3a, Idh3b, Ift81, Immt, Isca1, Itgb1bp2, Itgb6, Jph1, Jph2, Kcnd2, Kcnip2, Klhdc2, Klhl7, L2hgdh, Lamb3,
Dld, Lrpprc, Mcu, Mdh2, Me3, Mettl17, Mfn2, Mgrn1, Micall1, Mims1, Pfn2, Mrm3, Mrpl1, Mrpl3, Mrpl35, Mrpl38, Mrpl39, Mrpl46, Mrpl50, Mrps2, Mrps31, Mrps35, Mrps9, Mrrf, Mtfp1,
Mtif2, Mtres1, Myl3, Myom1, Naa35, Naca, Nap1l4, Naprt, Nceh1, Ndufa10, Ndufa9, Ndufs1, Ndufv1, Nexn, Nipsnap2, Nmnat3, Nt5c3b, Nudt6, Opa1, Optn, Oxa1l, Oxnad1, Pank4, Parl, Pdha1,
Pdhb, Pdhx, Pdk2, Pdss1, Pgm2, Phf24, Phyh, Poldip2, Ppargc1b, Ppm1l, Pptc7, Prdx3, Proser2, Prrg1, Ptcd3, Ptgr2, Pxmp2, Qrsl1, Rab3a, Rars2, Rbm38, Rbpms, Rcc1l, Rilpl1, Rmnd1,
Rp1, RP23-220F20.2, Rtn4ip1, Rtn4r, Rxrg, Scd2, Sdha, Sdhb, Sec61a2, Sh3bgr, Sh3bp5, Sh3kbp1, Sirt3, Sirt5, Slc16a1, Slc25a22, Slc25a3, Smim13, Smoc2, Sntb1, Sod2, Spryd4, Srf, Sucla2, Suox,
Supv3l1, Svil, Tars2, Tfam, Timm21, Timm23, Timm44, Tmod4, Tnfaip2, Tnfaip8, Tnnc1, Tomm40, Trim54, Trim7, Ttc19, Ttll1, Tufm, Uqcc1, Uqcrc2, Uqcrfs1, Uros, Wdr1, Ybx2, Yipf7, Zfp629

Down-regulated or lower (250):
Tcn2, Ftl1, Scamp2, Hsp90aa1, Cstb, Fhl1, Pak2, Tmub2, Slc25a23, Arrdc2, Cnn2, Pea15a, Hmgn3, Cdkl2, Snx7, Nrtn, Raph1, Arhgap29, Gabra4, Shisa4, Parva, Shkbp1, Sulf2, Rab4b, Sh3bgrl,
Fbln1, Wls, Eda2r, Actn1, Ptgr1, Btg1, Sema3b, Evi5, Slc24a2, Dab2ip, Stxbp6, Grk5, Coro1c, Tmem63a, Plp2, Alg5, Cgnl1, Hacd4, Sprr1a, Adcy7, Carhsp1, Gsn, Gng2, Pml, Cyp4b1,
Sdc4, Fkbp2, Arhgdia, Pip4p1, Cib1, Cdk9, Pirt, Etv5, Creld1, Cd44, Tnrc18, Man2b2, Cbx6, Retreg2, Gmfb, Cfap43, H2ac18, Adamts19, H2bc4, Rras2, Poldip3, Grn, Nav1, Mrtfa, Aldh3a2,
Ptk2b, Cyp39a1, Myh9, Plxdc2, Cers2, Rad50, Plpp6, Slc26a4, Slc35b3, Nt5e, Arf4, Prkag2, Ap5z1, Map1b, Cspg4, Brf1, Aldh18a1, Ntn4, Hsd17b12, Cdo1, Slit3, Cpt1a, Tmbim1, Ddc, Fzd2,
Gcnt1, Prnp, Plscr2, Etv1, Masp1, Tcp11x2, Mical1, Msn, Dnaja1, Pls3, Mybpc2, Zyx, Iah1, Hmcn2, Bambi, Fgfr1, Pth1r, Itga3, Trib3, Lcp1, Vamp8, Mon1b, Stx6, Os9, Osbpl5,
Arrdc3, Pfkl, Insig1, Mgmt, Tapbp, Mtpn, Slc71a2, Agrn, Ankmy2, Ptpra, Slc50a1, Sypl2, Spg21, Triqk, Fam110b, Dpysl3, Anxa5, Rgl1, Phgdh, Col6a2, Stxbp3, Slc16a12, Thbs4, Csrp1, Plagl1,
Srpk3, Tpm2, Stk3, Efna5, Npc2, Pgam1, Pxylp1, Cox8a, Thsd7a, Tomm34, Lgals1, Bhlhb9, Rtn4, Serp1, Nipsnap3b, Cacna1g, Cox6a1, 1500009L16Rik, Zmat1, Ptprn, Coro1b, Serinc3, Gas2l1, Gcgr, Tspo,
Zfp36l1, Sirt7, Plbd2, Gba1, Nradd, Add3, Cd82, F830016B08Rik, Itm2c, Prelid1, Ormdl3, Sdc2, Meis3, Anxa7, Bin3, Cyria, Cdkn1a, Impa1, Ltbp3, Sec61a1, St6galnac4, Tpd52, Cpeb1, LHFP, Slc6a6,
Sertad4, Atp6v1h, Ypel1, Slc22a17, Rasa3, Fbn2, Rab27a, Klhdc7a, Hacd3, Rexo2, Parp9, Tmem50a, Gria3, Ephx1, Zc3h7a, Adamtsl2, Frrs1, Ppia, Ugdh, Edem2, Rras, Cdc42se1, Ywhaq, Six5, Gja5,
Slc66a2, Clu, Rhob, Vasn, Wdr6, Hspa2, Spry4, Arsa, Leprot, Mfge8, F11r, Phlda3, Lta4h, Fstl1, Dap, Slc25a1, Trim47, Arf3, Efhd2, Ntsr2, Igsf9b, Psat1, Dpp3, Sema3a, Aldh1b1
